Organism: Homo sapiens
Source: Enrichr library HDSigDB Human 2021
Set type: gene signatures collected for Huntington's disease research
Resource: https://www.hdinhd.org/

Genes (33):
- YAP1 (Yes1 associated transcriptional regulator)
- GNA13 (G protein subunit alpha 13)
- AQP4 (aquaporin 4)
- IRAG1 (inositol 1,4,5-triphosphate receptor associated 1)
- PAX6 (paired box 6)
- GABRG1 (gamma-aminobutyric acid type A receptor subunit gamma1)
- GLIS3 (GLIS family zinc finger 3)
- SOX2 (SRY-box transcription factor 2)
- TGFB2 (transforming growth factor beta 2)
- SMAD5 (SMAD family member 5)
- PDK4 (pyruvate dehydrogenase kinase 4)
- GJB6 (gap junction protein beta 6)
- UFM1 (ubiquitin fold modifier 1)
- ZIC2 (Zic family zinc finger 2)
- NHSL1 (NHS like 1)
- LIX1 (limb and CNS expressed 1)
- RFX4 (regulatory factor X4)
- ARHGEF26 (Rho guanine nucleotide exchange factor 26)
- SLC7A2 (solute carrier family 7 member 2)
- IL17RD (interleukin 17 receptor D)
- DTNA (dystrobrevin alpha)
- SLC14A1 (solute carrier family 14 member 1 (Kidd blood group))
- STON2 (stonin 2)
- SYTL4 (synaptotagmin like 4)
- ANAPC16 (anaphase promoting complex subunit 16)
- LIFR (LIF receptor subunit alpha)
- ZNRF3 (zinc and ring finger 3)
- CYBRD1 (cytochrome b reductase 1)
- IGDCC4 (immunoglobulin superfamily DCC subclass member 4)
- PRDM16 (PR/SET domain 16)
- PAPLN (papilin, proteoglycan like sulfated glycoprotein)
- BMPR1B (bone morphogenetic protein receptor type 1B)
- ACSS3 (acyl-CoA synthetase short chain family member 3)

Set: Genes Up-Regulated In HD Markers In Human Motor Cortex (HG-U133A) E-AFMX-6
Study: E-AFMX-6
